# K562 CRIZOTINIB 10NM 24H

Organism: Homo sapiens
Source: Enrichr library Sciplex Drug Perturbation Signatures 2025
Set type: genes differentially expressed after treatment with a drug or compound
Resource: https://jaspar.elixir.no/

Up-regulated or higher (498):
CALN1, USP48, HAUS2, ARID3A, MARF1, GTF2I, GFOD1, RALGAPA2, PALS1, PDCD6IP, WDR33, ETV6, SARS2, NAV1, CPPED1, PROS1, ELL2, DNAJC16, CNOT4, BRWD1, HACD3, SREBF1, ALG13, CENPP, TANGO2,
PRKAR2B, AEBP2, PRPF40A, MICU1, BTNL9, BABAM2, MAN1A1, LRRC8B, MRPL42, HIPK2, ATP2B1, CCT4, NCOA4, HEATR3, PTGES2, SERPINB6, MARCHF3, NRXN3, RANBP2, UPF2, PRKRIP1, PABPC4, QSER1, ANAPC7, NHLRC2,
NCOA2, RAB6A, VPS41, USP21, HNRNPC, SMG6, CHST11, TENM1, POFUT3, NSD1, GMPR, GLCCI1, RICTOR, NKTR, TRIM67, ACSL4, LRP10, METTL25B, AHI1, SLC6A8, CPED1, UBN1, PDCL2, NAA15, LARP1B,
FBH1, PRR12, GPR158, NOSTRIN, SPTLC1, CHCHD3, NPEPPS, NUMA1, PTPN12, CCNY, PRPF8, CCDC91, MEIOB, SNX9, UBA2, ZNF407, TMEM164, PEX14, GPC5, PRKCB, NUMB, SPG11, HIC2, RPL29, CENPK,
STX8, INTS6, SCLT1, COP1, STX7, RFC3, CPEB4, STAT5B, LBR, SORBS1, MAGED1, KCNQ5, SLC33A1, MAP2K7, GLO1, PHF14, TRPS1, PHIP, PDZD8, BRIP1, FOSL1, ASXL1, SPATS2, DYNC1LI1, PLS1,
CHML, MMP12, CLCN3, AGK, ADAMTS3, ANO10, GNB1, E2F3, RORA, COPB1, EPAS1, ELAPOR2, NR2F2, GABRE, PLCL1, DBT, CSNK1D, CR1L, PLK1, ST7L, ATXN7L3B, TXNL1, MSI2, HEATR5B, BMP2K,
MBOAT2, ANKLE2, UBC, DAGLB, MTHFD1, USP1, MAP4K3, PLEKHM2, ZWILCH, SRPK1, HERC2, SLC38A2, ERCC1, COX8A, MICAL2, HM13, MYO18A, TCF12, ILF2, KIZ, RREB1, TRIM44, ACVR1, MICU2, ZMIZ1,
OPA3, SLC5A3, YIF1B, TRIM24, FAU, PRKAR1B, EML4, CENPF, FTL, NIPBL, ARHGAP18, DLGAP4, PRKCA, TTC1, IBTK, PSEN1, RNF111, BACH2, SORCS1, TPR, PCDHB16, CHID1, TFRC, SYCP2L, VKORC1L1,
ZFR, ATP6V0A1, HSP90AA1, HLCS, TCERG1, EMSY, CBFB, KIAA1328, SH3BGRL, SLC19A1, ZEB2, CAMKMT, MED14, SMC4, PSMD11, SHLD1, ZNF251, EGF, MAP4K4, FBXO11, RPTOR, MAP3K1, PPIB, ACTN4, DNAJC6,
SOS1, STRBP, TMEM117, FADS2, DBF4, MFGE8, GATAD2A, ABCE1, BZW2, UVRAG, PCNX4, TMEM168, STAT3, SLC38A6, TMEM245, GMDS, RELCH, RBM33, P2RX1, VAPA, FHIT, LIMS1, RHOBTB3, BLVRB, BCL2L13,
SLC12A2, RABGAP1L, KDM2B, ABCF2, SKA2, MVD, CCT8, KIF18B, AFF4, MAP7, UBE2V2, SLC35A4, B2M, MYO16, ADCY7, CMSS1, OGDH, CDC42SE2, LTBP1, RRP36, HYCC1, NUP155, ZFPM2, ANAPC5, PTK2B,
ST8SIA6, XPO1, ZNF611, PHGDH, ACTG1, HDGF, BMPR1A, CFH, IWS1, TNFRSF1B, CCDC18, DYRK1A, KHSRP, UBE2K, NGLY1, RANBP9, PDSS1, STEAP1B, RALA, NALF1, SRBD1, SUGCT, SFMBT2, HUWE1, ZMYM4,
DNAAF9, ABCC4, MYO9B, SSR1, DEPDC4, MARCHF8, RPL23A, GIT2, SP100, DDX42, ARHGAP21, CDC45, RNF215, ENPP3, BAZ1B, GNPTAB, RAP1A, REDIC1, ELP4, TMEM263, CATSPERB, TONSL, FAM222B, TRIM38, USP12,
ANAPC16, UBR4, RPS14, SLC44A5, AFF1, EIF2A, LGALS8, TM9SF4, ZNF609, PPP1R12B, YARS1, LIN52, FKBP15, METTL15, GNAQ, TMEM41A, TGFBR1, EXOC3L2, CEP85L, MDM4, TNIK, PHF19, XKR3, PPP6R3, ARPC2,
PPIL4, CAVIN1, KDM5B, ARHGAP17, DHX33, NDE1, LATS1, FOXP1, PFKFB3, DCAF10, DOCK8, PPP1R12A, CSMD1, PRP4K, ST3GAL2, FLT1, TTC28, RPL3, BCAP29, MAP3K5, VIM, CDK5RAP2, AGAP1, CLNS1A, RSRC2,
FRYL, MFSD2B, IL16, AK1, DCAF6, USP9X, LDHA, SARAF, SQLE, ACLY, UIMC1, RPL14, GDNF, KIF5B, VEPH1, GALNT2, DOCK2, MED27, RPS19, KLHL23, CNTNAP2, GEN1, MAPKAPK2, LARS2, MYLIP,
DCLRE1C, UBE2M, NCAPG2, MARK4, SCAF8, PLIN3, GABRG3, KMT2E, TFB1M, SMYD3, PIP5K1A, THRAP3, LRRC4B, GOLM2, CLYBL, LRIF1, FLOT2, SLCO2B1, KIAA1958, GSE1, DHCR24, DCAF16, ANAPC1, MEF2C, POGLUT3,
MKLN1, WWOX, KANSL3, SAPCD2, PCYT2, RMND1, TANGO6, FARSB, HSPA9, UBR3, ARMH3, SOX6, ENOX2, SAMD4A, OCIAD1, ATF6, ILF3, TIAL1, DCUN1D5, IREB2, MYO1D, STAM2, PELP1, AZIN1, TSC22D4,
ARHGAP11B, NOL10, PARD3B, ALKBH1, FARS2, FNDC3B, MECR, CD46, FTH1, FARSA, ABHD18, MYO18B, CLSPN, HELZ, TIAM2, BRINP3, STAG2, ACADM, NABP1, ILRUN, CLINT1, CLCN5, RESF1, RNGTT, RETREG3,
IL6ST, CDYL, DDI2, RFX2, CCT2, PRR11, INTS7, TOP2B, TSPAN5, MTDH, RPL18, H3-3B, AGPAT1, ATP1A4, DST, EXOSC9, SLC16A1, MARK3, ASPM, SINHCAF, CD44, CRADD, HMGA1

Down-regulated or lower (500):
CAPNS1, PSMD5, ARL15, SREBF2, VPS35L, USP36, NCOA3, FOXN2, SCN9A, UQCRH, PCCA, PDE3B, ITFG1, CA8, NVL, KATNA1, KRT8, GDA, PSMB2, IQGAP1, INTS9, ZNF254, TNFAIP8, CNNM2, SMURF1,
GGA3, LSM14A, RARS2, CBL, TESK2, TAOK1, FKBP5, XPO5, VPS13B, RRM2, MED15, H2AC6, ZNRF3, ESYT1, GGPS1, SUCLG2, SYNCRIP, SMAP2, HERC1, RSRC1, KCTD20, OGT, ADD1, CDC42BPA, UBE2L3,
RFC2, PPP1R9B, TNPO1, SLC35F5, PIK3C3, BSG, ATRN, SUPT3H, TOMM70, COA1, BRD4, SUGP2, CAB39, EEF2, ORC5, NOL9, PA2G4, FAF1, MCM4, WRN, NFAT5, HBG1, RPL28, SPRED2, ELP6,
SEC24B, RPS28, EIF4G2, FBXL20, KLHDC10, RNF217, UBE2E1, PKN2, PPM1F, NAP1L4, ZNF207, ABL2, ITGB1BP1, CNOT10, SKI, PIGL, RBPJ, BOD1L1, JMJD1C, CYTH3, GPATCH8, URB1, QKI, GNPDA1, TET3,
RUFY2, BSDC1, UBE4A, CLIP1, CCDC88A, CMBL, DCAF7, NOL4L, USP32, KLHDC4, SPPL3, ENO1, ZYG11A, ATAD2, TMEM165, ANKRD27, SAMD4B, RAB8B, RNF213, ZNF496, REPS1, FBXO38, CALR, HNRNPLL, WDR27,
PRR16, TFR2, CMTM4, ALG3, NUP214, SERINC1, SRPK2, DNAJC9, CDC27, PLCB1, NOP2, COG5, DPM1, DEPDC1B, SMCHD1, CSNK1G2, EIF3H, EGLN1, CALU, ACO2, ZNF644, EPRS1, PPP2R2A, MTX2, RPS3,
SSBP3, MLLT10, DNMBP, CMC1, GPAT4, SACK1A, PPFIA1, DDX50, BTF3L4, RFWD3, TGFB1, HBG2, ZMYND8, WDR7, UBAC1, BPTF, ARID1A, TRIM4, ADGRB3, MDH2, CHKA, CEP350, YES1, EID1, NFE2L1,
PTPRA, FBXO28, EYA3, RPL30, ACSS2, PNPT1, SCFD2, TPX2, MSH3, PSME3IP1, TPM4, AP3B1, SEPTIN9, LUZP1, BLTP3B, ZNF721, UBXN7, MYB, FERMT3, ERGIC1, EIF4G3, ECPAS, NLK, NSUN4, RAB7A,
LETM1, LMAN1, ZBTB35, TMCC1, COMMD1, KDELR1, POLR2A, ITM2B, ARIH1, NCKAP1, PCYOX1, RAB28, VARS1, RPL37A, ZNF124, SSB, PSMD14, CRY1, VTI1A, MIB1, TMSB10, HSP90B1, WDR20, HECTD1, XIAP,
RBL1, RANBP10, TSPAN14, TRAPPC9, MTOR, SNX14, XPO4, APPBP2, HOMER2, FDPS, TRAPPC12, PIP5K1C, SLC23A1, COASY, NONO, NFYC, DPEP3, FBXL2, MCM9, HSP90AB1, CYRIB, BNIP3L, RNF130, HEATR5A, CWF19L2,
CBFA2T3, CHD9, N4BP2L2, JAK1, TXLNA, SEC23A, KIF21A, UBE2N, GAK, SDC3, ABL1, KIAA0319L, OIP5, TULP3, RBM39, CAP1, ARID2, TBC1D22A, SCAI, RAD18, LRCH3, TBC1D5, SUZ12, SRRM1, FOXJ3,
OSBPL8, LMBR1, XRCC5, ICE2, PKIB, OSBPL3, CCDC57, NDUFAF2, RBBP4, MACROD1, ASAP1, ABCA7, RCOR1, LRBA, PIGU, EIF4G1, WDFY2, ZSCAN5A, CEP95, STIM1, MRPS25, TRIM27, CAPRIN1, PROC, FBXO17,
CSNK2A2, JARID2, RPS8, LAMP2, FANCI, ANTXR2, ZNF791, LOC112694756, UBE2G2, SCARB1, ZNF804A, MAP4, SLC25A17, HERC4, NECTIN2, PTBP2, ARID4A, CANX, PHC3, R3HDM1, RUNX1, NAA25, GRIN2D, TLN1, NMNAT1,
MYO19, SCFD1, UBP1, YWHAG, TYW1, MAP3K2, ITCH, CCM2, CFLAR, ZNF394, RPL37, RAD51B, MFN1, PRKCSH, GLUL, TMEM131L, MBOAT7, SHLD2, YDJC, ST6GAL1, KPNA6, MTMR12, SLC1A5, SLC39A9, CSPP1,
KDM1A, GART, ZC3H8, CNOT1, STAU1, CSE1L, HDAC3, PLEC, HSPG2, NFIA, OGA, VTA1, TRAPPC10, MYBL2, SAMSN1, BMAL2, HOOK3, AKIRIN1, GEMIN5, IGF2BP3, ISYNA1, U2SURP, HS3ST3A1, VWDE, EIF2B3,
VOPP1, SLC25A16, PAAF1, UBE2J2, NDUFV3, RHEB, RC3H2, CENPC, DHCR7, KIDINS220, KDM3B, LARP1, FAM13A, SEMA3A, POM121C, SSH2, TSC22D2, PI4KA, RAB10, NAPG, MUSK, CELF2, TOR1AIP2, HDAC4, CEP192,
ARID4B, SNX3, SFXN5, ZC3HC1, LIN28B, ENSA, ITPRIP, RNF157, MRPS18B, TRA2A, MACF1, GLMN, RHOA, PPHLN1, EPB41, CRKL, SEPTIN11, NEK7, GTPBP4, TM7SF3, TASP1, ZC3HAV1, PIK3C2A, YWHAB, LLGL2,
ATAD5, SCAP, HS2ST1, RCC1L, VRK1, TAF15, COG4, RPS15, URI1, COPA, IFT88, ATP2A3, CEP152, CDK8, CLASP2, AHNAK, CREBBP, SLMAP, MRPS5, KMT2A, NCAM2, CHD8, MPHOSPH9, SBNO2, CHD4,
PHF6, ANKRD17, TNRC6B, SREK1, TMEM120B, RMND5B, PFN1, CBFA2T2, P4HA1, WTAP, GYS1, CCDC124, DYNC1H1, KMT2C, DDX24, BCAT1, TRRAP, GTF2E2, SCD, PTPN1, RBM6, SLTM, CDIN1, B4GALT1, HEATR1,
L2HGDH, TUBD1, ZZEF1, DHX9, TRIM33, KEL, BIRC6, UBR5, MRPL13, SLC25A21, PHKB, LRPPRC, RNF138, ADD3, CUL2, NSMCE2, ELOC, CTBP2, RALY, RNF19A, SDHA, KANK2, BAZ2A, CDK19, PTGES3
